Organism: Homo sapiens
Source: Enrichr library LINCS L1000 Chem Pert
Set type: genes differentially expressed after treatment with a drug or compound
Resource: https://clue.io/

Up-regulated or higher (114):
ACKR3, ADM, AMPD3, ANXA5, ATF3, BEX1, BHLHE40, BIRC2, BIRC3, BMP2, C3, CAPN2, CCL20, CCND1, CD83, CDKN1A, CEBPD, CEMIP2, CFB, CLTB, CSGALNACT1, CTSS, CXCL1, CXCL10, CXCL11,
CXCL5, CXCL8, CYLD, DCTD, DNAJB9, DRAM1, DSE, DUSP4, DUSP5, EFNA1, EIF5A, EMP3, ERO1A, F2RL1, FTH1, FZD5, GAL, GCH1, GDF15, GRIA2, ICAM1, IER3, IER5, IFITM1, IL15RA,
IL32, IL6ST, IRS2, JMJD6, KCTD5, MAFF, MFAP5, MICB, MT1E, MT1H, MT1HL1, MT1X, NEDD4L, NFKBIA, NFKBIB, NFKBIE, NPTX2, NR4A2, NUP58, OPTN, PLA2G4C, PLAT, PLIN2, PLK2, PLOD2,
PMAIP1, PNMA2, PSMB8, PSMB9, PTP4A1, PTX3, RASGRP1, RFTN1, RIPK2, SAMD4A, SAT1, SDC4, SLC2A6, SLC30A1, SLC39A14, SLC43A3, SLC5A3, SMAD3, SOD2, SQSTM1, SWAP70, TACC1, TAP1, TAPBP, TCIM,
TGFB2, TIPARP, TNFAIP2, TNFAIP3, TNFRSF10B, TNFRSF11B, TNIP1, TRAF1, TSPAN3, TUBB2B, UGCG, VIM, VNN1, ZBTB18

Down-regulated or lower (127):
ACTA2, ACTC1, ADD3, ADIRF, AGR2, AKR1C1, AKR1C2, APOD, AQP3, ASPM, ATP2A3, AZGP1, BIRC5, CAMK2N1, CD24, CDC20, CENPE, CENPF, CFD, CHRDL1, CLCA2, COL4A5, CRABP2, CRIP1, CRIP2,
CSTA, CXCL12, CYP4B1, DCXR, DIP2C, DLGAP5, EHF, ELAPOR1, EMP2, ERBB3, ERMP1, FABP4, FASN, GABRP, GALNT6, GPM6B, GSTT1, GUSBP11, HADH, ID1, IDH1, IDH2, IGFBP6, IGHM, IGKC,
IGL, IGLL3P, IMPA2, IRX5, ITGA6, JCHAIN, JPT1, KAZN, KIF20A, KLK11, KRT14, KRT15, KRT19, KRT5, LAMB1, LANCL1, LTBP1, LTF, MAP2K6, MATN2, MB, MGP, MLPH, MME, MSMB,
MSRB2, NEBL, NHERF1, NMU, NPDC1, NQO1, NR2F1, NREP, PAFAH1B3, PCCB, PEG10, PHGDH, PIK3C2B, PIMREG, PLK1, PODXL, PRKACB, PRKCD, PROM1, PTN, RELN, RGS13, RPS6KA5, S100P, SCGB1A1,
SCNN1A, SCP2, SDC1, SELENBP1, SELENOP, SFN, SKAP2, SKIC8, SLC15A2, SPDEF, SPTLC2, SRPX, STEAP1, TACSTD2, TARBP1, TFF3, TGFB3, TMSB15A, TMT1A, TSC22D3, TSPAN13, UCP2, VGLL4, VTCN1, VWF,
XBP1, ZMIZ1

Gene set: LJP005 SKBR3 24H-dovitinib-10
